# GAL

Organism: Homo sapiens
Source: Harmonizome dataset CM4AI KOLF21J CRISPRi Gene Perturbation Atlas
Set type: gene perturbation
Association: gene-gene perturbation associations by differential expression of gene A following perturbation of gene B
Measurement: gene expression by RNA-seq

galanin/GMAP prepropeptide. Galanin is small neuropeptide that functions as a cellular messenger within the central and peripheral nervous systems, modulating diverse physiologic functions (Mechenthaler, 2008 [PubMed 18500643]).[supplied by OMIM, Jan 2009] (NCBI Entrez Gene Database, 51083)

Increased expression (216):
TACR2, MYO16, LRRC46, ALLC, ARR3, SLC5A8, FAM240B, ERICH4, HAO2, GPRC5D, BTN1A1, WNT9B, CRX, SHISA3, OR52N4, SCN10A, ZNF831, ECM1, ROM1, CIMIP1, SKOR2, CHRDL2, HBA2, ELAVL4, PCDHA8,
LIPK, EDAR, CLDN2, PCDHB10, PTPRC, OR2AG1, PCDHA3, FOXD1, ACOT1, MS4A6E, CABP4, XPNPEP2, SLC35G6, HGF, CXorf65, SKOR1, MUC5B, DSG3, ASB10, SCNN1G, MYO7B, PCDHB7, MGAM2, AGTR1, PDE6A,
CLEC12A, NR1H4, GPR55, PI16, LIPH, NXPH3, GABRA6, LOC124906892, GSTT4, CCN5, SMIM40, SQOR, MT3, OTOS, ZNF726, ROPN1L, PNLIPRP3, SEPTIN12, PEAK3, LOC124900192, LOC107986837, KRABD1, CATSPERH, CIMIP2B, FAM240C,
PRRT1B, SMIM43, LHFPL7, FRG2C, SPRR2D, CEACAM8, GJD2, C1QTNF9, AMY2A, TLR6, LRIT2, OR2AT4, OR51B5, DAO, VSX2, PGA5, STARD6, TBC1D3B, UGT1A10, FOXC1, ARMCX5-GPRASP2, KCND1, ABCA9, GATA6, ACE2,
MOV10L1, CHRD, PHACTR3, SLC32A1, PRM1, KRT222, CRYBB2, HHATL, SPANXC, KRTAP5-11, ITGA8, OR51V1, CLPS, PLA2G4D, PRSS55, DBX2, PRR15L, CARD9, SLITRK1, FITM1, WFDC6, SPINK9, KRTAP2-3, GCNT3, INSL3,
BCL2L15, SOSTDC1, SCNN1B, OCM, KCNV1, C8A, PTPN20, SIRPG, KLK2, KLK11, P2RY10, P2RY13, LMOD3, EVPLL, LRRC74A, GRAPL, PRR27, TAL1, TNFRSF4, C14orf180, OR5A2, MS4A18, NR2F1, IL23R, PTGER1,
SPP2, KIAA1755, KCNE1, GAGE12F, ANKK1, PRDM12, CACNG3, PBOV1, FCAR, STOML3, GPRC5A, TAS2R1, TRAF3IP3, LRRC31, TMEM132C, NKX3-1, PRTN3, AGBL4, OVOL3, MYL7, WBP2NL, USP16, HAVCR2, TSLIG3A, PCBD1,
SHMT1, DTX3, CS, ARRB1, GAS6, RAB11FIP5, CNTFR, OR4D1, ABCC11, BHLHA9, CAVIN1, NUMB, OPN3, NPHS1, STYXL2, RANBP6, SLC25A37, NKD1, GJB5, FYCO1, CYP39A1, RAB33A, RB1CC1, SEMA3G, NRXN2,
EMP3, SORBS2, SRPK2, METTL4, G3BP1, CIPC, USP19, SLC38A10, CFAP36, DNAH11, TNNT2, CERS4, METAP1, NCAPH, FAM217B, EYS

Decreased expression (102):
VSIG1, EMP1, RBM20, C5orf47, H2BC12, EDN1, GRK7, VCX3A, TAF9B, F11, ABCA13, IRGM, PPP1R14C, LYL1, AGT, ARHGAP40, COLEC10, NR2F2, HAL, C17orf78, OR2A25, DMP1, CCR6, SHC4, SLC26A7,
SEC24D, PLK4, BLOC1S1, PRCP, ZNF816, MARCHF7, CBFB, SKAP1, GAL, ASPNAT, CD200R1, SMARCC2, TEAD2, KAT14, LMBR1, POLR2H, GRIK5, TK1, VPS36, ADGRG5, MRPL14, PCDH20, FIBP, EGFLAM, METTL24,
CXCR5, TMEM144, NFIX, MRPS31, SCAMP2, AIMP1, CGRRF1, CCNC, SPSB2, PIERCE2, ATXN2L, MGST3, CRACR2B, RPS27L, PRKAA1, PHYHIPL, LCAT, KRT18, MEP1B, METTL5, ASIC1, ZNF211, ARF1, IKZF2, IFITM1,
PEX11G, CUTC, LCA5, PPP2CB, TMEM79, EPHA2, ZNF750, NMBR, TFPI, PTK2, CDC123, ATP6V1B2, GOLGA6L4, TMEM190, ABCD4, ZNF570, ARSK, HEATR1, SUCLG1, PRICKLE2, PIGH, ZNF329, TMSB10, FGF11, CYCS,
POLR3K, RAB3IL1
